Organism: Homo sapiens
Source: Harmonizome dataset Carcinogenome Chemical Perturbation Carcinogenicity Signatures
Set type: small molecule perturbation
Association: gene-small molecule perturbation associations by differential expression of gene following small molecule perturbation
Measurement: gene expression by L1000 assay

Increased expression (29):
- CIAO3 (cytosolic iron-sulfur assembly component 3)
- MYLK (myosin light chain kinase)
- C2CD2 (C2 calcium dependent domain containing 2)
- CHN1 (chimerin 1)
- KIF5C (kinesin family member 5C)
- CEP57 (centrosomal protein 57)
- EAPP (E2F associated phosphoprotein)
- JADE2 (jade family PHD finger 2)
- ANO1 (anoctamin 1)
- UFM1 (ubiquitin fold modifier 1)
- SSBP2 (single stranded DNA binding protein 2)
- GNA15 (G protein subunit alpha 15)
- DIPK1A (divergent protein kinase domain 1A)
- LSR (lipolysis stimulated lipoprotein receptor)
- PEX11A (peroxisomal biogenesis factor 11 alpha)
- BAMBI (BMP and activin membrane bound inhibitor)
- PPARG (peroxisome proliferator activated receptor gamma)
- MMP1 (matrix metallopeptidase 1)
- CEMIP2 (cell migration inducing hyaluronidase 2)
- DNAJC15 (DnaJ heat shock protein family (Hsp40) member C15)
- GATA3 (GATA binding protein 3)
- CBR3 (carbonyl reductase 3)
- FAM169A (family with sequence similarity 169 member A)
- MAP7 (microtubule associated protein 7)
- SINHCAF (SIN3-HDAC complex associated factor)
- BAALC (BAALC binder of MAP3K1 and KLF4)
- SDHB (succinate dehydrogenase complex iron sulfur subunit B)
- AGL (amylo-alpha-1,6-glucosidase and 4-alpha-glucanotransferase)
- SMAGP (small cell adhesion glycoprotein)

Decreased expression (37):
- CHMP4B (charged multivesicular body protein 4B)
- GDF15 (growth differentiation factor 15)
- PPP2R5E (protein phosphatase 2 regulatory subunit B'epsilon)
- SLC7A5 (solute carrier family 7 member 5)
- UGDH (UDP-glucose 6-dehydrogenase)
- PCNA (proliferating cell nuclear antigen)
- THAP11 (THAP domain containing 11)
- TRIB3 (tribbles pseudokinase 3)
- STUB1 (STIP1 homology and U-box containing protein 1)
- OXA1L (OXA1L mitochondrial inner membrane insertase)
- ZMIZ1 (zinc finger MIZ-type containing 1)
- GNAS (GNAS complex locus)
- YME1L1 (YME1 like 1 ATPase)
- ZNF586 (zinc finger protein 586)
- ST6GALNAC2 (ST6 N-acetylgalactosaminide alpha-2,6-sialyltransferase 2)
- CNDP2 (carnosine dipeptidase 2)
- CCNB1 (cyclin B1)
- STAT1 (signal transducer and activator of transcription 1)
- COG2 (component of oligomeric golgi complex 2)
- LDHD (lactate dehydrogenase D)
- RGS2 (regulator of G protein signaling 2)
- BAHCC1 (BAH domain and coiled-coil containing 1)
- FAM50A (family with sequence similarity 50 member A)
- FES (FES proto-oncogene, tyrosine kinase)
- LSM5 (LSM5 homolog, U6 small nuclear RNA and mRNA degradation associated)
- PHC1 (polyhomeotic homolog 1)
- ITGB1BP1 (integrin subunit beta 1 binding protein 1)
- MINDY3 (MINDY lysine 48 deubiquitinase 3)
- PEG10 (paternally expressed 10)
- FABP5 (fatty acid binding protein 5)
- POLR2I (RNA polymerase II subunit I)
- SLC16A6 (solute carrier family 16 member 6)
- AKTIP (AKT interacting protein)
- ZBTB25 (zinc finger and BTB domain containing 25)
- KIN (Kin17 DNA and RNA binding protein)
- OCA2 (OCA2 melanosomal transmembrane protein)
- NTF3 (neurotrophin 3)

Gene list: CRCGN013_HEPG2_24H:I08
3-nitropropanoic acid 10.92 um perturbation at 24 h in HEPG2 (Carcinogenome)
